SCYL3 knockdown 96h HEPG2
Homo sapiens, Enrichr library L1000 Kinase and GPCR Perturbations

Set type: genes differentially expressed after knockdown, knockout, mutation or overexpression of the named gene
Resource: https://clue.io/

Up-regulated or higher (300):
ACSM1, ADAM22, ADCY10, ADCYAP1R1, ADGRV1, AFG2B, AGPAT4, ALDH1L1, AMBRA1, ANGEL2, ANKMY1, ANP32A-IT1, AOC2, APC, ARHGEF11, ARNT, ASIC1, ASMT, ATAD5, ATG12, ATG14, ATG3, BAIAP3, BAZ2A, BCAN,
BRAP, BRSK2, C2CD3, CAMK2B, CARF, CASS4, CBLB, CCDC30, CCDC40, CCNK, CD209, CDH20, CDH8, CDK13, CDK5R1, CDKL1, CENPO, CFAP74, CILK1, CLP1, CNNM2, CNOT4, COX10, CPAP, CSNK1G1,
CSPP1, CTNNA2, CUL3, CYP2R1, DBT, DCAF13, DDX24, DEFB126, DHX34, DLGAP2, DMC1, DNAJC4, DPY19L1P1, DPYSL4, DRICH1, DTNB, DYRK1A, E2F2, EEF1A1, EFCAB6, ELP6, EML2, EML3, EP300, EPB41L5,
ERAP2, ESS2, EZH1, FAABTP, FAM182B, FAM224A, FAM86C1P, FBXL18, FBXO38, FFAR3, FGF22, FLT4, FMNL1, FRMD1, FRMD4B, FSCN2, GABRG2, GDF15, GNL3LP1, GP6, GPR4, GPR75, GPT, GRK3, GRM7,
GRTP1, GTF2A1, GTF2F1, H2BC3, H3-4, HCG4B, HERPUD1, HESX1, HMGN5, HOXC6, HPS1, HRK, HS3ST3B1, IFNA2, IFNB1, IGH, IL19, IL23A, ILRUN, KCND3, KCNV2, KIF17, KIR3DX1, KLF13, KLHL25,
KMT2D, LGALS13, LMO1, LMTK2, LOC100130331, LOC100507619, LOC646934, LOC647070, LPAL2, MAGIX, MAL, MAML1, MAP2K5, MAPKAPK5-AS1, MAU2, MBD2, MCF2, MED6, MLNR, MPL, MRPL44, MSX2, MTNR1A, MZF1, NAA60,
NDUFB7, NEU2, NEUROD2, NFRKB, NOP14-AS1, NPFF, NR2C2, NRDE2, NSUN7, OLIG2, OR2J2, OR7C1, OSGIN2, OTUD4, PARP11, PCDHGC3, PDE7B, PEX11A, PEX16, PHF24, PHF3, PHF8, PHKG2, PHLPP1, PIAS1,
PIAS2, PICK1, PIK3C3, PKD2L2, PKLR, PKNOX1, POU6F1, PPARA, PPARD, PPIA, PPIP5K1, PPP4R2, PRKAB2, PRKCG, PRKN, PRRC2C, PRX, PTPN6, PTPRS, RAD52, RBM26, RBM48, RBMXL2, RBPJL, REPS1,
RFC5, RFX1, RGS2, RMC1, RORB, RPL19, RPL23A, RPL27, RPL28, RPL35A, RPL37, RPL39L, RPL41, RPL7, RPL7A, RPS10, RPS14, RPS18, RPS24, RPS28, RPS2P45, RPS3A, RRAGB, RREB1, RUNX2,
RXRB, SART3, SBNO1, SELL, SERGEF, SFSWAP, SIKE1, SLC24A2, SLCO1A2, SLITRK2, SMC3, SMIM8, SP2, SPACA1, SPICE1, SPOCK3, SRF, SSTR4, STMN3, SYF2, SYT5, TAF4B, TAF6L, TAOK2, TAPT1,
TAS2R14, TBC1D17, TBC1D30, TBR1, TBXA2R, TBXT, TDRD1, THRA, TMOD2, TNFRSF4, TNPO2, TPT1, TRIM68, UBE3A, UBR2, UBXN1, URB1, VEZT, VN1R1, VPS33A, WDR91, WIF1, WNT2B, XIAP, YJU2,
ZBTB3, ZBTB39, ZBTB7A, ZBTB7C, ZC3H7B, ZCCHC4, ZFR2, ZKSCAN4, ZNF132, ZNF143, ZNF174, ZNF227, ZNF235, ZNF280B, ZNF3, ZNF34, ZNF408, ZNF460, ZNF507, ZNF614, ZNF749, ZNF764, ZNF770, ZSCAN32, ZZEF1

Down-regulated or lower (300):
BUB1, ZMYM1, CREB3, PRAMEF12, ADRA1D, USB1, MTNR1B, CLEC16A, C6orf15, TTC39A, ICMT, KRT37, OR3A2, SLC4A5, CD22, ANKRD26, OR2H1, TRIM15, TRPC1, CRYGA, SLC22A13, LINC02249, MYH6, ASTE1, SF3B3,
GART, KIR2DS4, CCDC134, MT2A, CCNJL, SRCAP, WDR59, LILRA5, CEP112, WNT1, COG2, MMP27, CXCR5, GRM8, OR2H2, SQSTM1, OPRD1, RPSA, GPR39, KRT35, DCHS2, EXOSC2, SEMA3B, NEURL1, SLC25A20,
KDM4C, PACS2, SGPL1, GRIP2, SCCPDH, DDX31, ACOT11, PLA2G2E, LRRC20, INSRR, ALX3, RPS6KA4, RER1, NBEAL2, TEX13B, RHOD, HEMK2, MYL3, HLA-DRB4, ATXN7L1, IL36R, SLC39A2, NOS1, OR2F1, TTC27,
TMPRSS5, EDA2R, SAMD4A, SYNPO2L, PDE6G, IL12RB1, EXTL3, VAMP5, DYNC1I2, LIMD1, FAM3A, TMEM238L, COPB2, LRTM1, REM1, PIN4, PLCB2, SFT2D2, CALM2, TCAP, GTSE1, RRP1, GDNF, CCR6, CRYBG2,
MVP, CSRP1, MYBPC3, POU3F4, KIF25-AS1, PAGR1, CYP19A1, RBBP9, MIR622, MRPS14, FAM66D, CSRP3, SLC12A4, KRTAP4-7, CAV3, RPS6, KIR2DL1, MYF5, ZNF639, AKTIP, OR2S2, TIMP1, PIGO, SFRP5, MTMR8,
SLC19A4P, LOC100131532, FOXB1, TMCO1, CNGB3, LINC00474, BRF1, B4GALT2, B3GNT3, SLC15A1, DENND6B, WDR4, EXOSC7, BAIAP2L2, ENOX2, PDZD7, TXNRD3, MYCNOS, ZIC4, ADRB3, RECQL5, MC1R, ID2B, TOE1, TBX19,
TCL6, LOC100131298, ADRA2B, HNF1A, SH3PXD2A, P2RY4, NDST4, GDF11, NF2, RUVBL1, LAMB4, KSR1, UPK3A, CLTA, C3, LINC01558, ADGRF1, DOC2B, AP1B1, PAX7, SLC16A5, THTPA, ITGB1, DDX50, TASOR,
SLC5A1, MBTPS2, JMJD4, IL21, ROCK2, CTNS, EBF2, KLK14, BORCS8, EXOC6B, LILRP2, POFUT2, TSR3, VWA7, ATP1B4, EMC9, ATOSB, BAGE, CRACDL, HSF2BP, PSMD2, MXD3, TMSB10, RPS2, PRDM9,
PCDHA2, WDTC1, IL25, TEDAR, OR12D2, CACNG1, MADCAM1, TNK2, LOC79999, MRPL3, TRIM10, CEACAM21, HYAL2, HUNK, SEC22A, MIP, C13ORF41, NDUFAF5, AP4S1, ERN2, TAFAZZIN, FBXO40, CCIN, QTGAL, NAGLU,
HTR1D, ENOPH1, FZD9, FOXC2, TLL2, FNDC4, COLQ, SIGMAR1, EVI5, DPF3, KIAA1654, TUB, CELF3, CACNG5, RAD54L2, UMPS, HOXA4, ASCC1, PCNA, TNXB, PSME1, H2BC11, PHLPP2, SLC6A2, RBP3,
GPR32, DLC1, SZRD1, KRABD4, VAX2, GAGE1, FAAP100, CACNB1, HLA-DOA, BORCS6, KPLCE, ART1, NME1, COPS8, CHRNA6, OR1F2P, LLPH, GLRX3, TRAK1, ANAPC13, FOXI1, SOX30, SIGLEC7, VAT1, GUCA1B,
ST3GAL4, CORO7, GUK1, TINF2, NRG1, HMGN1, HTR4, TMEM121, SEMA4F, LOC100128640, HLCS, SIGLEC8, OTOF, DCTPP1, HOXD12, TMC7, OR1D2, NKX6-1, FUT7, HPSE2, SEMA3F, DNAJB12, SPTB, ROR1, FSTL4
